CPC007 A549 6H-mls-0390982-10.0
Homo sapiens, Enrichr library LINCS L1000 Chem Pert

Set type: genes differentially expressed after treatment with a drug or compound
Resource: https://clue.io/

Up-regulated or higher (33):
MAPK1IP1L, PHKB, PPIA, NUDT2, GZMM, WSB2, ARHGAP11A, ARID5B, RHPN1-AS1, ALDH18A1, LHCGR, G3BP1, PAX8, ZNF862, ZNF83, SYK, L1CAM, POLR1C, CERS4, EPRS1, EHD1, BCR, PRKCI, RAP1GAP, FMO2,
XBP1, PPFIBP2, TBC1D1, ATXN10, WNT7A, CLDN7, EMC7, KCND3

Down-regulated or lower (44):
ABCB6, ABHD5, ADRA1A, AKAP13, AOAH, APMAP, APOA1, ATXN7L1, BBS4, C11orf71, CD33, CDC14B, CDC42BPA, CHRD, CLN5, CNOT8, CPOX, CTRB2, ENPP1, GCAT, GFPT1, GTF2E2, HDGFL3, HLA-DRA, HNRNPF,
IFI44L, NPR2, NRXN3, PLEKHH3, PRCP, PTPRF, UBR7, ZNF783, ZNF79, ZNHIT2, ZNHIT6, ZSCAN12, ZSCAN16, ZSCAN18, ZSCAN2, ZSCAN5A, ZSWIM1, ZWILCH, ZYX
